Organism: Mus musculus
Source: Enrichr library RNAseq Automatic GEO Signatures Mouse
Set type: genes differentially expressed between conditions of a GEO RNA-seq study

Up-regulated or higher (250):
Abhd11, Abtb1, AC149090.1, Acap1, Ache, Acot9, Adamtsl5, Adgrg3, Adprs, Alkbh6, Ankrd13d, Ankzf1, Anxa2, Anxa3, Apol8, Arfrp1, Arhgap4, Arhgap45, Arhgef25, Arl5c, Arpc1b, Arrdc1, Arrdc2, Asprv1, Atg16l2,
Atp13a1, Atp6v0b, Atxn2l, Aup1, Baiap3, Bax, BC003965, BC029214, BC037034, Bola2, Bst1, C5ar1, Caml, Capn10, Carinh, Casp12, Ccdc88b, Ccm2l, Ccnl2, Cd52, Cdc26, Ceacam10, Cebpd, Chi3l1, Chst3,
Chsy3, Ckap4, Clasrp, Clca3a1, Clcn2, Clec5a, Clk2, Clk3, Cln3, Clpp, Clu, Cnn3, Cox6a1, Cracd, Crtc3, Cxcr2, Dalrd3, Dctn2, Ddx17, Ddx39a, Dennd2b, Dgat1, Dlgap4, Dntt, Doc2g,
Dus3l, Dync2i1, Ebna1bp2, Elp6, Entpd3, F10, Fam98c, Fbn1, Fbxl20, Fbxl6, Fcer1g, Fcgr4, Fes, Fgd2, Flad1, Flcn, Foxred1, Furin, Gadd45g, Gal3st1, Gm10233, Gm10288, Gm20605, Gm28035, Gm4459,
Gm5134, Gm8108, Gng11, Gpatch4, Gpn3, Gpr18, Gsn, H1f2, H2-Q5, H2bc4, Hck, Hnrnpd, Id2, Ift20, Ighm, Il12a, Il7r, Ilkap, Itga2b, Josd2, Kif21a, Kmt2a, Kri1, Lcn2, Lemd2,
Leng8, Lime1, Ltbp1, Ltf, Ly6a2, Ly6g, Ly96, Map3k14, Mapk8ip3, Mapkapk3, Mcemp1, Med6, Mettl25b, Mfsd2b, Mgst2, Mknk1, Mlst8, Mlx, Mmp25, Mmp8, Mmp9, Myo1g, Naip6, Ncf1, Ncf4,
Ndufs7, Neu1, Nfkbia, Ngrn, Nlrp1b, Npepl1, Nr1h2, Ogt, Pcgf1, Pcsk4, Pde10a, Pde2a, Pf4, Pgam1-ps2, Pgls, Pglyrp1, Pick1, Pim3, Plbd1, Plin3, Plod3, Pnkp, Ppan, Pram1, Preb,
Psmc4, Pycr3, Qtrt1, Rasgrp2, Rbpj-ps3, Rcan2, Reep2, Retnlg, Rmc1, Rnase10, Robo3, Rpl15-ps3, Rpl29, Rpl6, Rprd1a, Rps6kb2, Rrp36, S100a11, S100a8, S100a9, Sec61a2, Serpina3g, Sfi1, Sgpp2, Sh2b3,
Sirt7, Slc1a5, Slc35e4, Slc36a1, Slc37a2, Slc50a1, Slc8b1, Slco4c1, Slpi, Sp140, Srsf5, Ssbp4, Stk16, Taf4, Tagap1, Tbrg1, Tcirg1, Tent2, Tie1, Timm10b, Tmem138, Tmem14c, Tmem234, Tmem259, Tmsb4x,
Tpra1, Treml2, Trim47, Trmt2a, Tsc22d1, Tyrobp, U2af1l4, Uba52, Uimc1, Ulk3, Unc119, Urm1, Uros, Usp40, Vamp1, Vps9d1, Vwf, Wdr24, Zcchc7, Zfas1, Zfp276, Zfp558, Zfp692, Zgpat, Znhit2

Down-regulated or lower (250):
Phf6, Eya1, Tacc1, Zdhhc2, Trim59, Dpp4, Zfp597, Atp11b, Ppp4r3b, Casd1, Abi2, Galnt1, Gabpb1, Msrb3, Cdk1, Nusap1, Cers6, Znrf2, Avl9, Usp37, Arih1, Tubb4b, Cbll1, Septin2, Cdca7l,
Ppp1cb, Zfp324, Bhlhe41, mt-Atp8, Fbxo3, Aurka, Nras, Atad1, Ptp4a1, Cbx3, Rbm44, Slc35a3, Vps4b, Racgap1, Zfp758, Rbl1, Mob1a, Pnrc2, Ccsap, Tmem106b, Qki, Dnajc10, Esco1, Pik3ca, Rasa1,
Atp11c, Cse1l, Zfp808, Tnks2, Gemin4, Nipa2, Zfp934, Carnmt1, Hnrnpa2b1, Tbc1d15, Oip5, Tcf12, Lypla1, Mmd, Ccnc, Wee1, Rad18, Ibtk, Hmmr, Atp9b, Calcrl, Parp14, Rrm2, Rdx, Eri1,
Cpne3, Lsm14a, Ttll7, Mastl, Trp53inp1, Tacc3, Hmgb1, Tasor, Tmx4, Sh3bgrl, 4930579G24Rik, Top2b, Zfp367, Fancd2, Prc1, Tuba1c, Dcun1d1, Pbk, Akap10, Serinc1, mt-Nd6, Ccnf, Snx10, Man1a, Kit,
Usp22, Zfp91, Zbtb41, Vwa5a, Cep55, Mtpn, Rundc3b, Tmod3, Bmi1, Fignl1, Rpp25, Ankrd6, Esyt2, Usp47, Gm21596, Tmem263, Neil3, Nemp1, mt-Nd2, Rrm1, Gm28661, Foxm1, Pclaf, Papolg, Bag4,
Slc18a2, Ncaph, Mzt1, G3bp2, Stx7, Camk2d, Cadps2, Angpt1, Ccne2, Dck, Lrrc58, Gm5141, Ccnb1, Osbpl8, Otud4, Arsb, Spart, Blm, Zfp266, Ptbp3, Samtor, Abhd17b, Rmnd5a, Zfp944, Calm2,
Cdc25a, Nucks1, Cks2, Nek2, Ube3a, Ccna2, Frs2, Tmem167, Anln, Med7, Tmpo, Dennd5a, Espl1, Sypl1, Ugcg, Ids, Galnt4, Adgrl4, Shcbp1, Mtfr2, Dach1, Slc71a2, Pimreg, Smarcad1, Usp1,
Cul4b, Gng2, Entpd5, Canx, Lrrc40, Rmi2, Fam199x, Pdlim5, Tmx1, G2e3, Kif22, Zfp961, Ap3b1, Exoc5, Sacm1l, Mis18bp1, Mbnl1, Oxr1, Ralgps2, Gnai3, Dock10, Kif4, Matr3, Cip2a, Sinhcaf,
Depdc1b, Kif18b, Serp1, mt-Atp6, Atp6ap2, Uri1, Kpna2, Ctdspl2, Dpy19l1, Rcn2, Hnf4a, Lamp2, Aspm, Rhobtb3, mt-Nd1, Arl5b, Gls, Cdk19, Zfp846, Tent4b, Stam, Ska2, Arfgef1, Pten, Cpt1a,
Sptssa, Ckap2l, Gm4366, Zbed4, Arl6ip1, Nr1d2, Ankle2, Hipk3, Fam174a, Ube2c, Bzw1, Ubr3, Api5, Naa50, Eif4e, Ect2, Nadk2, Eif4g2, Tubb5, Cycs, Prkacb, Gmfb, Idh3a, Tpx2, Ankib1

Gene set: Hdc-Gfp Hi Lo Hematopoetic GSE90787 1
Study: GSE90787
